# CRCGN016_MCF10A.WT.HP_24H:B09

Organism: Homo sapiens
Source: Harmonizome dataset Carcinogenome Chemical Perturbation Carcinogenicity Signatures
Set type: small molecule perturbation
Association: gene-small molecule perturbation associations by differential expression of gene following small molecule perturbation
Measurement: gene expression by L1000 assay

3,3',4,4'-tetrachloro-1,1'-biphenyl 10.6 um perturbation at 24 h in MCF10A.WT.HP (Carcinogenome)

Increased expression (10):
- MAP7 (microtubule associated protein 7)
- SLC25A13 (solute carrier family 25 member 13)
- SLC25A14 (solute carrier family 25 member 14)
- RALA (RAS like proto-oncogene A)
- GFOD1 (Gfo/Idh/MocA-like oxidoreductase domain containing 1)
- SPRY1 (sprouty RTK signaling antagonist 1)
- MELK (maternal embryonic leucine zipper kinase)
- HMGXB3 (HMG-box containing 3)
- LUC7L (LUC7 like)
- COMP (cartilage oligomeric matrix protein)

Decreased expression (25):
CCNB1, YME1L1, NT5DC2, TEX10, PCCB, ABI1, KRT14, SORBS3, BPHL, RBM34, GDI2, ATP5F1C, HSD17B11, TOMM20, ACAA1, MTPAP, MT1X, OPTN, ARID4B, WAC, RPS5, STAM, GTPBP4, KIN, SFTPD
